Organism: Homo sapiens
Source: Enrichr library LINCS L1000 Chem Pert
Set type: genes differentially expressed after treatment with a drug or compound
Resource: https://clue.io/

Up-regulated or higher (29):
H1-0, WASHC4, STAT3, RFX5, TRAK2, TSKU, CPM, PDCD4, S100P, FCGBP, IER3, TTC39A, CD24, CRISP3, SELENBP1, ALDH1A1, CEACAM5, TXNIP, CFLAR, AGR2, ELAPOR1, RNASE1, SPDEF, LAMB1, MVP,
ECI2, IGFBP4, RAP1GAP, MUC5B

Down-regulated or lower (31):
- S100A10 (S100 calcium binding protein A10)
- TLR4 (toll like receptor 4)
- MYO1B (myosin IB)
- ACD (ACD shelterin complex subunit and telomerase recruitment factor)
- EGR3 (early growth response 3)
- SLC7A5 (solute carrier family 7 member 5)
- INPP4B (inositol polyphosphate-4-phosphatase type II B)
- S100A2 (S100 calcium binding protein A2)
- TFRC (transferrin receptor)
- KRT7 (keratin 7)
- MXRA7 (matrix remodeling associated 7)
- ENO1 (enolase 1)
- FABP5 (fatty acid binding protein 5)
- VDAC1 (voltage dependent anion channel 1)
- BID (BH3 interacting domain death agonist)
- RANBP1 (RAN binding protein 1)
- AKR1C2 (aldo-keto reductase family 1 member C2)
- TUBA4A (tubulin alpha 4a)
- PTGS2 (prostaglandin-endoperoxide synthase 2)
- CADM1 (cell adhesion molecule 1)
- CEMIP (cell migration inducing hyaluronidase 1)
- NIBAN1 (niban apoptosis regulator 1)
- EGFR (epidermal growth factor receptor)
- FCER1A (Fc epsilon receptor Ia)
- DHRS2 (dehydrogenase/reductase 2)
- DKK3 (dickkopf Wnt signaling pathway inhibitor 3)
- WNT5A (Wnt family member 5A)
- TGFB1 (transforming growth factor beta 1)
- PTPRK (protein tyrosine phosphatase receptor type K)
- AUTS2 (activator of transcription and developmental regulator AUTS2)
- CCNB2 (cyclin B2)

Set: LJP005 MCF7 24H-dasatinib-0.37
